Organism: Homo sapiens
Source: Enrichr library MCF7 Perturbations from GEO
Set type: genes differentially expressed in MCF7 cells after a perturbation
Resource: http://www.ncbi.nlm.nih.gov/geo/

Up-regulated or higher (260):
AARS1, ABITRAM, AEN, AGA, AHR, AIRIM, ALKBH1, AMOTL2, ANKRD11, AOPEP, APTX, ARHGEF2, ARMCX5, ASNS, ASS1, ATF1, ATF3, ATF4, ATP2B1, BBC3, BCL6, BEST1, BET1, BTG1, CAP2,
CARS1, CBLL1, CBS, CCDC170, CCL20, CCNB1IP1, CCNH, CCT6B, CD44, CD55, CDC20, CDKN1A, CDV3, CEBPB, CEBPG, CENPE, CEP104, CEP57, CHAC1, CHIC2, CHST11, CIDEC, CLGN, CLIC4, CLIP1,
CLK1, CLK4, CORO2A, CSRNP2, CYP1A1, DCAF16, DCLK1, DDIT3, DDIT4, DEPTOR, DHRS3, DKC1, DLEU1, DNAJB9, DPF2, DSCAM, DUSP12, EDEM3, EFNA1, EIF1, EIF4EBP1, ELF3, ETS2, FAM169A, FAS,
FBXW4, FILIP1L, FIP1L1, FLRT3, FNBP4, FNTA, GADD45A, GATAD1, GCC1, GDF15, GEM, GFOD1, GFPT1, GOT1, GPR37L1, GREB1, GSE1, GTPBP2, GUF1, HERPUD1, HNRNPH3, HPGD, HSPA6, IARS1, IER5,
IFNGR1, IFRD1, IFT57, INHBE, IQCB1, IRF7, JHY, JUN, KCMF1, KCNE4, KCTD15, KDM6B, KIF5B, KLF10, KLF4, KLF5, KLHL24, KRCC1, LAMP3, LARP6, LHFPL2, LIAS, LIN37, LONP1, LRIF1,
LRRFIP2, MAP1B, MAP1LC3B, MARS1, MEAF6, MEF2A, MEX3C, MGLL, MIR22HG, MKNK2, MTHFD2, MTIF2, MUTYH, MYBL1, MYC, N4BP3, NAA10, NAV2, NFE2L1, NFIL3, NFKBIA, NFKBIB, NFYB, NIBAN1, NOL9,
NOTCH2NLA, NUPR1, OARD1, OPTN, PARP6, PCDH8, PCK2, PHGDH, PHLDA3, PIBF1, PPCDC, PPM1D, PPM1E, PPP1R15A, PRELID3A, PRKAB2, PRNP, PRPF38B, PRPH, PRR3, PSPH, PYCR1, QTRT2, R3HDM2, RASSF1,
RBCK1, RBM25, RCN1, RCOR1, RDH16, RELB, RIOX2, RND3, RNF146, RNF41, RPRD1A, RPS6KA2, RRP9, RRS1, RSBN1, RSF1, RSL24D1, S100P, SARS1, SAT1, SCNM1, SH3BGR, SHMT2, SIK3, SINHCAF,
SLC1A4, SLC22A4, SLC22A5, SLC25A36, SLC3A2, SLC7A11, SLC7A5, SMG1, SNAPC1, SNHG17, SNHG32, SNX24, SOX9, SP110, STC2, STEAP1, STX16, STYXL1, SYNE3, TAF1A, TANC2, TARS1, TCEA1, THAP9-AS1, THSD1P1,
TIMP3, TMEM267, TMEM268, TNFAIP3, TNFRSF10B, TRIB3, TRIT1, TRMT13, TSC22D3, TSLIG2, TXNIP, TXNL4B, UBE2H, UFM1, ULK1, UPF3B, VEGFA, VEZF1, VLDLR, WAC, WARS1, WDR12, WDR74, XPOT, XYLT1,
YARS1, ZCCHC8, ZFAND1, ZFR, ZHX2, ZNF165, ZNF268, ZNF271P, ZNF592, ZNF606

Down-regulated or lower (340):
AHSA1, CHRNA5, NMU, GJA1, MCM3, ASMTL, ACKR3, CARHSP1, GMNN, LDOC1, ABHD3, FIRRM, DHFR, BRINP3, KDELR3, GYS1, ASCL1, DHCR24, COMMD4, GNAI2, BDH1, SARS2, CASP6, TUBB6, WDHD1,
ATAD2, MNS1, HSPA2, SPC25, NRGN, NMI, SCD, CHEK1, AKR1C3, MCM6, HEMK2, ACSS3, RAB1B, POLR2L, GINS4, MRPL46, TARP, ACADSB, CBR4, SORD, PPP1R7, LOC730101, OTUB1, IMPA2, MICALL2,
UGT2B17, AP4M1, ARHGEF9, SPOUT1, CHML, BLM, CD302, PRRG1, TMEM97, RFC5, CALR, PRPS2, COCH, POP1, NCAPG2, CCNE1, LIG1, SRD5A3, GINS1, EGLN3, ORC1, MSH2, ACTBP9, PCDHB8, SRR,
SDHA, INSIG1, LPCAT1, ERCC6L, ABCG2, DHRS1, XRCC5, MT1F, MFAP2, MAGED1, NCAPH, CTSV, CAV1, FANCI, CLIC3, MANEA, NDC1, RAD54B, POLD1, DHX9, GPN3, ALG9, SLC35E3, C19orf53, POLA1,
CLPB, TUBB, MCM7, CDC45, RECQL, SLC25A1, AOX1, FDFT1, TSPAN6, ADH5, DHCR7, UBR7, H2AC8, MT2A, DENND1A, MSMB, NDRG4, DONSON, PCNA, TSEN34, GPER1, NSDHL, CENPU, IDI1, FADS1,
TMT1A, NAP1L1, MT1X, GSTA4, MLLT11, PIAS3, NELL2, PDZRN3, MAD2L1, NCAPD3, DUT, TUBA4A, DHTKD1, SLC38A6, GRB14, GRAMD2B, NDUFA9, B3GALT4, ELAVL1, HELLS, HADH, ATP6V0E2, BRCA1, MAT2A, NUDT21,
APOBEC3B, ECI2, SACS, DTL, LANCL2, PARP4, LHX2, EXO1, SLC25A10, GSTO1, PSMB3, PCYOX1L, SCUBE2, LOC81691, GALNT12, HSPA14, CDT1, TMEM45A, RAB31, SREBF1, CENPI, CSRP2, PYGL, SERPINB1, GINS3,
NSFL1C, KCNJ8, GINS2, MUM1, ALDH9A1, PSMD2, CSRP1, NDRG1, EIF4E2, PCLAF, FDPS, PDSS1, LIPA, SKP2, HPF1, FGFR4, POLA2, MCM2, GLA, ALDOC, TMEM121, NECTIN3, PNKP, PDK3, TUBA1A,
CHP1, CRABP1, SLC46A3, CDC6, ACLY, CSTA, LYN, SQLE, RECQL4, NUDT1, E2F1, MSMO1, PRIM1, MAP3K6, MCM5, PLEKHB1, MVD, TNFRSF11B, DSN1, RET, FHOD1, RRM1, PSMD13, RAD51, ATP6V0D1,
GALNT11, KCNS3, NUDT15, SLC61A1, MPHOSPH9, RNASEH2A, BCKDK, UCP2, PSMD3, TUBA1B, TBCCD1, IFT25, TUBB3, KBTBD4, ALG6, FKBP1B, PNP, RPA1, ACAA1, TMSB10, DPP3, RPA3, TPGS2, RFC4, COPS6,
ASF1B, R3HCC1, CSE1L, PKM, SRSF6, CTH, MT1HL1, VAMP8, SLC25A40, REPS2, FN3KRP, MSRB1, TK1, CNNM3, RBM14, ACTG2, FA2H, LY6E, HIBCH, C17orf75, SMYD3, QPRT, PCDH7, FIG4, CYTH2,
GTPBP8, AP1S1, SAMM50, PIR, NUP37, PLCG2, MCM10, SUV39H2, FAM111A, MTHFD1, ADD3, POLE2, PPP1R3C, CRYBG1, OLFML2A, TMSB15A, MRPS2, ZMPSTE24, H4C4, CORO1B, WDR76, FAM114A1, OAT, TRIP13, TALDO1,
TUBB2A, LRP8, CENPQ, CCNE2, DNA2, HERC5, RBM12, LOC100506935, TUBB4B, CLN6, RRM2, TNFAIP8, SRSF2, MCM4, SALL2, UNG, IGFLR1, SMC2, PMP22, MICB, FEN1, HACD3, HSD17B4, PLOD1, MT1H,
SNRNP25, RAD54L, GPI, PLA2G15, MICA, PTPMT1, RRAGA, FAM117A, NXN, MDH1, AMDHD2, VRK1, UGT1A10, ACAT2, NES

Set: phenylalanine GSE62673 mcf7:164
Study: GSE62673
